Quantifying Rna-Protein Characterizes Recurrent GSE162366 12
Homo sapiens, Enrichr library RNAseq Automatic GEO Signatures Human

Study: GSE162366
Set type: genes differentially expressed between conditions of a GEO RNA-seq study

Up-regulated or higher (250):
ACADM, ACAT1, ACLY, ACVR2B, ADAMTS1, ADGRL2, AFDN, AGBL5, AGTPBP1, AL589743.1, AMOT, APLP2, ARF1, ARID3B, ASNS, ASS1, ATF4, ATP11C, ATP5PO, AUTS2, BCL7A, BCOR, BMP2, BRD2, C22orf39,
CABIN1, CACHD1, CADM1, CALM3, CBS, CBX2, CCDC117, CCNG1, CD164, CDC45, CDC7, CDKN2A, CENPV, CERK, CERS6, CKB, CMTM4, CNOT6, COCH, COQ8A, CREB5, CSNK1E, CSRP2, CYFIP2, DDX17,
DDX39B, DEAF1, DENND5A, DHFR, DICER1, DIPK1B, DNMT3B, DSC3, DSP, DUSP16, ECI2, EEF2, EIF4EBP2, EIF4G2, EMC10, ENAH, ENPP1, EPB41, EPHA7, ERLIN2, EXOC2, FAM8A1, FAR1, FBN2, FBXO5,
FGFR3, FHL1, FKBP5, FLNC, FOXC1, FOXO3, FOXRED2, FYN, GAA, GGPS1, GLA, GLO1, GLUL, GNPAT, GOLGA2P7, GORASP2, GPX4, GRB10, GRK3, GTPBP1, H3-3A, HACD3, HDAC2, HEY1, HIC2,
HLA-C, HMGN1, HMGN5, HOMER2, HOXB9, HOXD13, HPRT1, HSF2, HSPA1B, HSPA4L, ID2, IDH2, IRS4, ISYNA1, JARID2, JUN, KCTD12, KIF5C, KLHL23, LIN28B, LRBA, LRCH2, MAGT1, MARCKSL1, MEX3A,
MIF, MRPL37, MSI2, MT-CO2, MTA1, MTF2, MTHFD1, MTRNR2L12, MXD4, MXI1, MYC, MYO6, NEFL, NEK9, NR6A1, NT5C3B, NT5DC2, NUDT11, NUP133, NUP205, NUP210, NUS1, OCRL, ODC1, PABIR2,
PARP1, PBX1, PCMT1, PHF10, PHGDH, PIK3R3, PLAGL1, PLS3, PM20D2, PMAIP1, PODXL2, PPA1, PRDX2, PRDX4, PREPL, PRPS1, PRR14L, PTPN13, PTPRU, PYCR1, RABL6, RADX, RANBP1, RAVER2, RBBP4,
RFLNB, RHOB, RMND5A, RNF138, ROBO1, RP5-862P8.2, RPL4, RPL5, RPL9, RPRD1A, RPS10, RPS15, RPS3A, RPS4X, RRP1B, SALL2, SATB2, SCML1, SEC23A, SEPTIN2, SESN1, SESN2, SETD7, SFXN1, SH3BGRL,
SLAIN1, SLC16A1, SLC18B1, SLC25A23, SLC39A6, SLC7A2, SLIT2, SLITRK5, SOD1, SOD2, SOX4, SQLE, SRP9, SSB, SSX2IP, ST13, STC2, STK26, STMN3, TCAF1, TCF3, TET1, TMEM98, TP53, TPGS2,
TSC22D3, TSPAN6, TSPYL1, TTC28, TTC3, TUB, TUBA1A, TUBB2B, UCHL1, UCP2, UNC5B, USP9X, VANGL2, VCAN, WASF1, XBP1, YDJC, ZBTB33, ZDHHC9, ZNF271P, ZNF322, ZNF503, ZNF512, ZNF678, ZNF703

Down-regulated or lower (250):
ACADVL, ACTB, ACTN1, ACTN4, ADAM19, ADAM9, ADGRE5, AFAP1, AGRN, AHNAK, AHR, ALDH1A3, AMIGO2, AMOTL2, ANKRD50, ANXA1, ANXA2, AP1M1, AP3S1, ARF3, ARHGAP12, ARHGAP18, ARHGAP29, ARHGEF1, ARHGEF2,
ARPC1B, ATP13A3, ATP2A2, B2M, BCAR3, BPNT2, CALM2, CAPN2, CAV1, CAVIN1, CCN1, CCND1, CD109, CD59, CDC25B, CDC42EP3, CDK6, CEMIP2, CFAP97, CHD4, CLIC1, COL4A1, COL4A2, COTL1, CPD,
CRIM1, CSPG4, CTSC, CTSZ, CUL4A, DAG1, DAP, DCBLD2, DPYSL3, DRAP1, DUSP4, EFHD2, EHD2, EHD4, EIF6, ELK3, EMP3, ENO1, EPHA2, EPS8, ERBB3, ERRFI1, ETS1, F2R, FADS1,
FLNA, FLNB, FSCN1, FTH1, FTSJ3, FXYD5, GAPDH, GNAI2, GNG12, GOLGA3, GPAT3, GPATCH4, GPRC5A, HARS1, HEXIM1, HMGA1, HMGA2, HSPA1A, HSPA8, IGFBP4, IL6ST, ITGA2, ITGA3, ITGA5, ITGA6,
ITGAV, ITPRID2, ITPRIPL2, JADE2, KANK2, KIFC3, KIRREL1, KLF5, KRT18, KRT8, LAMA4, LAMA5, LAMB1, LAMC1, LASP1, LDLR, LGALS1, LGALS3BP, LIMCH1, LMNA, LOXL2, LRATD2, LRP8, LRRC58, LRRK1,
LTBP3, MALT1, MBNL1, MCAM, MCL1, MET, MGST1, MMP16, MMP2, MOCOS, MOSMO, MPRIP, MSN, MT2A, MTAP, MTCL2, MYADM, MYO18A, MYO1E, MYOF, NEDD4L, NEK7, NES, NFIX, NIBAN2,
NPAS2, NQO1, NRP2, NUCKS1, PA2G4, PDP1, PFN1, PHC2, PHLDA1, PHLDB2, PKM, PLEC, PLIN2, PLK2, PMP22, PPFIBP1, PPP1R12A, PRAME, PRKAA1, PRNP, PRSS23, PTPN12, PTPRF, PUM3, PXN,
PYGB, RASSF8, RECQL, ROCK2, RPL9P8, RPS6KA3, S100A10, S100A11, SCRN1, SDC1, SDC4, SEMA3A, SEMA3C, SEPTIN9, SERPINE2, SFRP1, SH2B3, SH3BGRL3, SH3KBP1, SHC1, SLC20A1, SLC26A2, SLC2A1, SLC38A2, SLC3A2,
SLC5A3, SLC7A5, SLCO4A1, SMAD3, SMS, SNTB2, SOX5, SPARC, SPRED1, SPRY2, SQSTM1, SRPX, ST3GAL4, SULF2, SYNCRIP, TGFBR2, TGM2, THBS1, TIMP2, TIMP3, TMED7, TMEM33, TMOD3, TMSB10, TMSB4X,
TNC, TNFRSF1A, TNFRSF21, TPM3, TRIM25, TSC22D1, TSPAN14, TSR1, TUBA1C, TUBB3, TUBB4B, TXNRD1, TYMS, UBASH3B, UBE3A, UBQLN1, UHMK1, VASP, VIM, WDR1, WWTR1, YWHAE, ZBTB38, ZFP36L2, ZMYND8
